Organism: Homo sapiens
Source: Harmonizome dataset Carcinogenome Chemical Perturbation Carcinogenicity Signatures
Set type: small molecule perturbation
Association: gene-small molecule perturbation associations by differential expression of gene following small molecule perturbation
Measurement: gene expression by L1000 assay

Increased expression (1000):
TRAPPC6A, MSRA, GHR, ITFG1, UBE2L6, MAMLD1, IFNAR1, CNPY3, PTK2B, PPP1R13B, NR1H2, CORO1A, TIMP2, STIMATE, NOTCH1, RFNG, CAPN1, DECR1, MUC1, CDC45, TSEN2, PRKX, TERT, CPSF4, FUT1,
UNC13A, EML3, PSMB10, SQOR, RSU1, DPH2, GAA, PTPN6, GPC1, CIAO3, TMEM109, STK10, HEBP1, CTSD, TMEM212, MCOLN1, KIF26B, OXCT1, FCHO1, SHB, SNX7, ITGAE, SOX2, UBQLN2, ADI1,
LYN, SFTPB, RAB11FIP2, H1-5, PLA2G4A, HPCA, CXCR4, CEBPD, LCN2, IL1B, PIK3CA, SH3BP5, KCNIP2, TSC22D3, ADGRG1, GPR45, TBXA2R, TLR3, PTMS, CALM3, EPHA3, BZW2, LSR, MEST, PRR15L,
DNMT3A, FAABTP, SCRN3, H2BC21, SOCS2, SLC75A1, FSCN2, TOP6BL, ATP11B, TGFB3, RRS1, DNM1, IFT54, LAGE3, NPHS1, VRTN, DYNLT3, SLC27A3, IQGAP1, CAB39L, GFOD1, TEX10, BUB1B, LOXL1, EMC10,
RAI14, ARMCX4, GPR6, CDH22, SLC2A11, LRPAP1, ONECUT1, GNAT2, KCNAB1, ICAM5, KIAA1614, VSX1, RTL8A, PTK2, TGFBR2, MOCS1, TESK1, STXBP2, ELAC1, PCLO, LILRA4, NPDC1, TOMM34, H2AJ, EDN1,
SBDS, SDK2, GPR176, FLT4, NEU2, KCNJ15, SLC26A4, SLC4A5, PRKAG2, SNX13, SH3D19, SLC68A1, POLH, MTFR1, GRIK4, FUT5, AIPL1, LPAR3, CCL2, HSPB1, RBFOX1, CCNK, H1-4, KRT3, CHRNA10,
CYB561, KCNJ5, RBM41, PTCRA, H2BC3, KANK3, UPB1, ACKR3, FAM246A, RPS6KA6, SHC3, S100G, SMIM40, SDF4, TCEA2, ADIRF, RB1, TIMM22, MORN1, RAC2, KIAA0408, RAMP2, ST8SIA3, CD200R1, ARL4C,
ZNF362, CCNA1, KL, HSD17B10, RIDA, MMP24, KCNA1, PCDHGA11, GPR85, PROZ, PTPRK, DNASE1L1, SPAG8, ADRA2C, RBKS, AIFM2, RFX3, KCNB2, TAF13, DGKB, SLITRK2, CYSLTR1, GABRA3, WRNIP1, KCNA4,
AP3B2, P4HTM, PRMT8, PRDM9, NCS1, EFR3B, GABRA4, ECM1, SLC16A8, GNL1, MAPK11, SNCA, EFCAB14, FGFR4, PRCP, TMEM143, PROP1, POU3F4, SEPTIN5, RAB40A, SARM1, PRH1-TAS2R14, PTGS2, FGF5, ZNF205,
MMP2, DCAF13, EXD3, NGRN, CLDN14, GBA3, SYP, TBX6, TMEM40, PLP2, NPHP1, H2BC12, CNTN5, NCK2, UBE2W, NMUR1, APOL5, RAB21, FBXL12, PRAMEF10, POU6F2, GADD45A, PVRIG, KLHL1, TASL,
SLC34A1, FABP3, CACNA1C, DLX6, PHF13, MS4A2, FRAS1, RGCC, FZD1, IFT38, DRC8, HAO2, OR3A2, MYCN, PTPRB, LINC02854, SPRYD7, TSPAN12, HOXB3, BTBD7, PSPN, LGMN, SLC9A3, PHACTR1, HOXA3,
ANO2, SCN8A, KCNA10, HTRA1, DGCR6L, SLC6A9, RBM8A, TRHDE, GRIN2B, NHERF2, EMCN, HTR6, ANO3, COBLL1, AMELY, BACE2, HLX, SORBS3, H2BC9, SORCS3, ISOC1, SPTLC3, HSPG2, H1-2, PTH1R,
RHBDL1, FRMPD4, MYOZ3, CCDC25, NIPAL3, TMEM259, GRIN2C, RNLS, BRS3, CCDC144A, ULBP1, GTF3A, CYP2A6, ABCG4, PAX2, COLEC10, PSME3IP1, PKD2L2, GTF2IRD2B, ADAMTS8, MKRN3, DGCR2, TREH, TMEM35B, TEX13A,
EXTL3, PDE6H, ATXN7L1, EPHA7, ANGPTL2, PRKCE, CHRNG, H2BC15, NPVF, NUCB1, DCAF4, SCARB1, USP53, ATP2B3, IMPG2, RALYL, DRD1, MMRN2, TBC1D30, CACNA2D2, MAGEB3, RAD21L1, DPYSL3, FOXD2, NHLH1,
IPO8, PLCH2, PDYN, NUCB2, FGFR2, SPTBN2, PACSIN1, FAM204A, TRAP1, RBBP9, PEDS1, SEMA4F, PSG2, TAS2R7, AP3S1, ARL15, CALCRL, BORCS8, HEMK2, ARHGEF16, IKZF4, BRINP1, UFD1, PRSS22, SPI1,
GBX2, IMPG1, GRM8, MYBL2, HS6ST1, LHX6, SLC18A3, PBLD, EMX1, ARHGEF9, TRAPPC14, TAS2R10, CNTNAP3B, SOX18, NDST3, ADGRF1, FEZF2, LRRC37A3, KANSL1L, NR5A2, CYP39A1, NOX3, CCDC85B, ASIC1, ACVRL1,
ZNF248, SLC12A3, PCDHA9, JAG2, STARD8, LRCH1, ADAMTS20, AOC1, SAMD14, BNC1, C5AR2, GNAT1, H1-1, NEUROG1, CA4, ADAMTS13, KCNH6, CSNK1E, IQSEC3, FABP2, KCNS3, PLEKHA1, SLC5A4, H2BC14, LGI2,
GNGT1, POLR1B, PLEKHA2, DTNB, NHLH2, PSMD9, CRIPTO3, TRAPPC9, NOL10, KMT2D, BPHL, HTR2C, MTMR1, MAPK12, ADRA1A, TEX12, INSRR, ADAMTS6, DFFA, ZNF500, ANGPTL3, KIRREL1, TBX1, TRPC7, RNF103-CHMP3,
DUSP4, CDHR5, BICDL1, NVL, RHBDF1, NFKBIB, KCNK3, XRCC3, DNAJC28, METTL8, NOTCH4, ABCC5, ATG10, CNGA1, U2AF2, CHST1, SERPING1, ARHGAP28, ITSN1, ST7L, ZIC3, SLC30A4, ZNF471, SGCB, HTR1A,
CCDC71, CPLX2, TBC1D22B, GPM6A, MAGI2, TEX14, FSTL4, NALF2, KCNC4, PSG11, CHRNB4, CSPG4, CLIC5, PCK1, NDUFAF5, DOT1L, RAPGEF1, CPNE7, SIGLEC6, PTPN14, STEEP1, KIR3DL1, ZFR2, NRXN3, NHLRC2,
ZMYM2, ADCYAP1, ANKS1B, LRRC19, NKX6-1, TFDP2, SFRP5, LPAR2, STMN3, DBN1, TDRD12, BHMT, XPNPEP3, DHRS7, SSTR4, CDH6, SLC19A3, ZNF221, SLC28A1, SLC5A12, TRIM49B, OR2C1, FOXP3, GJA5, FKBP6,
TMLHE, SLC35B1, NMBR, HOXC5, ITGA1, PLGLB2, SIX3, PDE12, PDE5A, ULK1, TMEM140, ALK, MAP7, GSTA1, LMAN1L, AJAP1, PPP2R5C, HNF1B, TLX2, SLC22A2, DGKE, LOC124903372, TCEANC2, ACAD10, RNF44,
SLC27A6, BRSK2, OTUD7B, HADH, TAS2R4, BTK, THNSL1, HTATSF1, CUBN, NELL1, PPDPF, ARMCX5-GPRASP2, BIRC7, HOXA10, SREK1IP1, PAFAH2, GABRD, CAPN11, FAIM, IKZF2, PLA2G2F, GRB10, FGF20, SSTR2, ANXA4,
CDK5R2, PCSK2, IL10RB, TAGLN3, AANAT, RIC3, HSFX2, BEX3, AP4E1, CD9, AKAP5, KCNB1, REM1, MAPK9, NAXE, MMP24OS, DUSP3, GHRH, VN1R1, CELSR1, GNB3, NFKBIE, STAP2, CDC42EP3, GMPR,
ESR2, GHSR, H2BC6, VEZT, SEMA3D, CAMKV, DRAM1, PPFIA3, PTPRS, DCC, DYRK3, IGFBP5, DRD2, JCAD, BTC, KCNAB3, F11R, ZNF141, CABP2, GJA9, KRTAP2-3, SRD5A3, H2BC17, CACNA2D1, TIGD6,
ESM1, MYH4, TBX5, SLC17A4, SLC3A1, S1PR2, LOC107985101, CYTH3, LMTK2, KHDRBS2, PLEKHG5, HOXA10-HOXA9, KCNF1, KIAA0319, DDN, ZNF154, GEMIN7, DKK3, CTBP2, PICK1, MYH15, PTPRU, ACKR5, SMYD3, EPAS1,
CCRL2, GABRG3, SCGN, ZNF157, RTN4, RNASEL, CHST4, GALR1, PPARG, WNT8B, SEMA3F, HCN4, NTRK3, G6PC2, CEBPE, MPC2, SCNN1A, SFT2D2, ALPL, NIPAL2, CACNG3, ADGRB1, NIPSNAP3B, CYP4B1, TBX4,
SCIN, NGB, COL2A1, ZNF358, TMEM50A, NEUROG2, L2HGDH, RTN2, CEMP1, TMED9, FSHR, TRIM46, SCD5, TFDP3, SLC17A5, SCT, ABLIM3, SLC5A2, WNT11, L1CAM, POM121, NKAIN1, ZNF74, SUPV3L1, SCNN1D,
KITLG, CNPY4, SPIDR, OR3A1, NKX2-1, KPNA5, TLX1, DIPK2B, MTERF4, PLPPR4, TAS2R9, ZNF768, HERC6, FLT1, CYP4A11, SLIT3, DDX41, COQ8B, KDR, ZNF280B, GPLD1, GPR87, EPS8L1, CNOT3, OCRL,
CKMT1A, HTR1E, ST18, GRM5, MMP15, ATF7, CD47, CETN3, ITGB7, PAX1, LMX1B, B4GALNT1, CNTFR, CMC4, ART4, GPR32, HNF4G, ST3GAL5, PAX8, HES2, ZNF749, OPRK1, PLXNB1, SPIN2A, NEUROD1,
WASHC5, VGLL1, SH2D3A, NTF3, EYA3, ADRA2B, ITGB3, SUGCT, SLC25A30, ACADL, PAPOLB, TAAR5, PTCD2, KLK15, ARHGAP4, P2RX3, GPALPP1, S100A14, SLC15A1, NPY4R2, GPR12, RAB43, DNAH6, GDAP2, NALF1,
LTBP4, SCN4A, TCP10L, RIN1, GDAP1, MYCL, IL13RA1, PLPBP, ECHDC3, SRD5A2, FGF23, ZC4H2, MAGEB4, HUNK, GRIK1, DBF4B, SLC16A2, ADCY9, CYP2W1, GPR161, INA, CUX2, E2F2, BCAT2, ZNF219,
PITPNM3, RBPJL, ADRA1B, SPINT4, AMELX, IFNW1, CD300A, TOMM40, CYCS, SYNJ2BP, PPT1, ITFG2, HPSE, TULP1, GUK1, HMX1, STN1, ZNF440, GRIN2A, CD5L, GSC2, CCDC186, CELF3, RPA4, F2RL2,
EVC, EXTL1, OR3A3, RANBP17, FBXW10B, AP2S1, EHMT2, HABP2, PFKL, OR2B2, SLC24A1, DNAAF8, SLC6A3, XRCC2, ANXA11, MOGAT3, ARL3, CCR9, VWA7, IL5RA, AGPAT2, ZNF234, DACH1, CDKL5, RAI2,
AVPR2, PLXNA3, ARHGAP35, HDGFL3, CRHR2, HSF1, RTL10, ENPEP, ALOXE3, PXDN, SIRT5, PPARD, GP6, CDIP1, HECW1, PTGIR, H2AC11, HOXA2, BTRC, CABP5, CRX, PRKCI, LRRK1, PKD1, LGALS12,
CTSO, LAMB4, ADAM2, LBX1, SCN10A, STAU2, FIS1, DRC11, KANSL3, SPACA1, VENTX, AGER, GCNT4, GNAL, OR51E2, LILRB5, SLCO4C1, CPLANE1, CRTAC1, HIF3A, CAMK2A, SYN3, GJA8, DCAKD, OR2J2,
GPR50, TAS2R16, KRT35, GABRA2, ZXDB, POLM, CFAP43, CASS4, GLYAT, FBXW4, KCND3, TAS2R3, RAB11FIP1, MMAB, LOC128966622, VAMP7, MBTD1, ZNF514, SYT13, CCDC121, GALR2, OR7C2, CYP2B6, RAD52, RNF17,
PRTN3, PSG4, PIGN, OR7E24, SLC1A7, GLYR1, NPAS1, AFDN, CTDSPL, AMN, MAPK3, SBSPON, CALCR, MYBL1, PGLYRP1, ANGPT1, PLVAP, SPINT1, ASPA, PMCH, NTN3, H3C7, NOVA2, GTF2F2, PCDHGA8,
NCF1, PCSK6, CDC14A, TRIM49D2, B4GALT2, ACTL6B, ARHGAP8, IKBKB, CAMK1D, EYA1, CDKL3, ATP6V1B1, IFNA8, RFX1, SNAP29, FCN3, PACS1, BMPR2, PPARA, MECP2, RUSF1, TACR3, GP9, OLFM4, LRRN2,
H4C15, PCDHB11, MGAM2, CBLN1, GRN, PSMB9, NAA10, MPPED1, NEURL1, NFIX, KCND1, HRH4, FOXD3, USP5, AVIL, PAX3, ADGB, GLP1R, E2F1, FFAR3, RFXAP, TNNT3, VARS1, SEMA6B, ZNF33B

Decreased expression (663):
MYC, FASTKD5, TIMM9, SLC7A5, PUF60, NFKBIA, TXLNA, CASP3, THAP11, SUV39H1, IER3, CDKN1B, ABCF3, PLEKHJ1, FHL2, MELK, KEAP1, CEBPA, UBE3C, CASC3, TCERG1, C2CD5, HERPUD1, RFC2, ARFIP2,
ZW10, RPP38, CLPX, ADO, PCNA, TXNRD1, GLOD4, CCNA2, KLHL21, DNM1L, RNASE7, NCK1, CLTC, IARS2, EAPP, MRPS2, PPP2R3C, DNAJB1, ZDHHC6, SACM1L, NUP85, KDM3A, MAP3K4, PIK3R4, DUSP6,
BLCAP, SLC35F2, HSPA1A, TRIB1, ATP1B1, SCAND1, ANKRD10, FAT1, ZBTB35, RGS2, LDHD, JMJD6, TOP2A, ID2, CDK7, TATDN2, ABL1, ATMIN, RRAGA, DHX29, KHDC4, CDC25B, INPP1, ACBD3, RNMT,
ARID5B, IBTK, LBR, CEMIP2, TWF2, CDC20, TCTN1, TRAPPC3, SCAF8, AARS1, FZD7, NRIP1, COPB1, ZCCHC8, MRPL12, ZBTB11, MGA, PMPCA, SLC2A6, DDIT4, TBPL1, USP1, IDH1, HMGCS1, SLC25A46,
BLVRA, AKAP8, NRBF2, RBM14-RBM4, PIP4K2B, PRPF38B, TLE1, TLR4, CDKN2AIP, SRP54, TEFM, PLK1, TOMM70, CWC25, TRIB3, ASCC3, CTR9, CHERP, DDX10, CAB39, MFAP1, SPAG4, CKAP5, TRAPPC4, BCL10,
YTHDF3, ZNF207, GGNBP2, ANKRD17, ARCN1, MAPK6, PUM1, ZNF518A, CDPF1, CYTH1, GOLPH3, VGLL4, DCK, RABGEF1, HMOX1, SDHD, ADNP, MSH6, SEC16A, AURKA, IST1, PRPF4, AAR2, DBF4, RBM7,
RHOF, TERF2IP, TBC1D4, IQGAP2, RPL36AL, CCNB1, SPPL2A, PPFIBP2, EIF4H, C5, ZDHHC7, CCNB2, MAT2A, AFG3L2, NLRP2B, RPS6KC1, ATF4, RRP12, DNAJB2, FOSL1, RPAP3, PPP1R8, CDC6, TLCD3A, ELF2,
KANSL2, ZBED5, MED17, WDR43, RBM15B, TFB2M, CGRRF1, RPS4Y1, SPATA2, HMGCR, NUP54, ZZZ3, TBP, TSKU, YRDC, RTCB, PUM2, JPT1, THAP12, RBM39, HDAC1, MIS12, AATF, CEBPG, LASP1,
SYNGR3, MRPL46, ENOPH1, PTS, EDC4, CCDC86, TSPYL1, POLD4, IER2, ADAM10, HOXA5, ZNF106, BIRC2, NUP98, COG7, CENPN, NKAPD1, TRPC4AP, TMEM185B, MRPS7, CSTF1, RAB9A, ZNF146, MRPL16, SDHAF1,
SNIP1, MACF1, NELFB, TBC1D3G, BRIX1, THUMPD1, BTBD3, LANCL2, TMEM11, EEIG1, KIF14, ABCE1, HLA-DMA, RBM28, EMC6, DDX28, LTF, RNF4, MUL1, CNIH1, SUZ12, YTHDC1, CHMP6, UTP3, EMC8,
GTF3C4, WDR82, S100PBP, GCNT3, NIP7, GEMIN4, CEP76, SNAPC1, LARP4, FEM1B, KBTBD4, GIGYF2, NUP43, MYBPC1, TCP1, FAM53C, UGDH, PRMT3, FBXO11, SLC3A2, SNUPN, NUP62, ZNHIT6, WDR37, DHRS11,
KRT7, SMC4, CAPN7, URM1, VTA1, BCOR, POLE2, ZNF217, GTF2A2, GPKOW, SBNO1, OAT, SOCS6, NCBP3, RELB, MAPK1IP1L, MARCHF7, SRC, VAPA, ETNK1, UBE4A, NOL8, ZNF586, USP22, SLC25A13,
MRM3, FNBP4, HAPSTR1, NOP56, DDX46, LSM6, REXO4, SPDL1, DLAT, GTF2B, KLHDC2, ZNHIT3, NOLC1, SLC61A1, SSUH2, MCM10, PRPF39, MVP, RLF, RRP1B, DLGAP5, EIF4ENIF1, EGR1, RIOK2, SEC24A,
TIPIN, YTHDF2, AP1G1, SEC24B, MARCKSL1, TASOR2, ERBB2, UTP11, ODF2, CDK1, PDS5A, CDK6, GMFB, RAB22A, DRC9, URB2, SF3A1, HEATR1, COASY, IRS2, CHKA, FEN1, TTC4, FAM168B, SMC5,
SETX, U2SURP, PDCD6IP, STIL, SIX1, HNRNPA2B1, PLAGL2, KIF2C, TSC1, VPS4B, TMEM115, PDF, ARPC5L, CX3CR1, SLC25A44, GRSF1, DET1, CMC2, MYLK, DERA, SASH3, INSL4, ZNF318, CTCF, FRAT2,
ASDURF, HNRNPH2, PSMG1, GNE, MTO1, CASP7, LTN1, DCPH1, RBBP4, DYNLL1, FUBP3, RPS6KA1, AKAP17A, BAG3, ARGLU1, NCOA6, PPP2CA, PPM1D, KRT10, SMCO4, SERBP1, TAGLN, GCC1, FXR2, PPP1CC,
NUDT19, SPTAN1, CNNM4, ZNF7, RNF111, G3BP1, CHST11, PLIN3, TMEM97, TARS1, TIMM13, MRPS35, NAP1L4, TNFRSF1A, RBM12, PRPSAP1, CAAP1, SMG8, LGR4, MLEC, ANKRD27, PRPF3, RABIF, IGF2BP2, TRIP10,
PTGES, CHSY1, RNF38, FBXO5, RNF220, ZBTB24, PITPNB, SIRT1, SUCO, RTRAF, DIABLO, EPS15, CLIP2, ENDOG, UQCRFS1, RCOR1, VCPKMT, ZMIZ1, PSMD3, DCP2, DHRS2, CBLL1, MRPL18, ZNF443, HSPA1L,
MCM9, SLC19A2, ZNF267, KRT14, SRRD, SAV1, TPX2, POLR3E, GRPEL1, PSRC1, CDC42EP4, TM9SF2, SYNRG, LOC124900388, KLF10, TSLIG3A, RETREG3, PALB2, OTUD3, DOLK, RANBP2, UTP6, PITPNM1, FBXO34, BAZ1A,
TFE3, PANK2, LAMTOR3, AHSA1, TTI1, COA3, CCNO, EXOSC9, NCAPH, RIOX1, C1S, OSBP, NFS1, CSTF3, CRLF3, DHX15, PIP5K1B, RFK, PSMG2, ZFPM1, EZH2, CCT3, TRIM32, USP8, CRY1,
EIF5, NINJ2, CENPC, RSRC2, UQCR10, LHFPL2, SMIM10L1, CCNE1, SIAH2, PPID, MEX3C, FASTKD3, ASXL1, ING3, CDK2AP2, IPO7, VCP, IER5, ATP6V1D, APPL1, AHCTF1, EIF3B, WIPF2, KIN, SS18L2,
DLK1, CNOT9, PSMD7, RBM15, ARFGAP2, ZNF143, CDC73, UBB, PHIP, SPHK1, INTS13, HEXIM1, DUSP5, KRT17, SMNDC1, TSPYL4, MED23, STT3A, NENF, UPF2, SF3B5, ICAM3, TXNDC9, CCNL1, CLTA,
SQSTM1, PRPF18, MRFAP1L1, PTGDS, NPR2, TOP2B, TUFM, ARID4B, NAA15, ASB6, MRGBP, PRPS2, R3HCC1, NANS, SHCBP1, SRSF11, CCL17, CTNNB1, POLR2I, PTCD3, UBA3, SIRPG, GAPVD1, KDM5A, CDKN2A,
GTPBP8, STAM, CEP192, EFL1, BCLAF1, CH25H, MPHOSPH6, LRRC47, ISLR, XPO1, ALG6, WTAP, PNRC2, UBAP1, TFIP11, REST, ELAPOR1, DDB1, HSPA14, GNAS, MBIP, KAT5, UBA2, SMC3, GMPPA,
WEE1, DGKD, PTGES3, GOLGA8A, ZCCHC24, TDG, NISCH, MRPS17, POLR2D, SUMF2, VAT1, ZNF134, RALGDS, ELOA, SRSF2, ANXA5, ZNF263, POU2AF1, CENPT, ZNF189, NEMF, CHD1, ACTG1, PPP1CA, DBR1,
XK, LRP10, POLR1D, GALE, UBP1, RNASEH2A, ADGRE1, TRAPPC11, CTDSP1, DNAJA1, ZFYVE16, SMAP1, TMEM258, ITPA, COCH, WSB2, CSGALNACT1, CENPA, OCEL1, HOMER1, MKRN2, SDF2, KCNE4, ABHD3, PRDX1,
SKIC2, GPATCH3, SNX5, CDK12, OXSM, STX5, SENP6, KANSL1, UBE2G1, PLCXD1, RFWD3, MFN1, RASSF2

Gene list: CRCGN009_HEPG2_24H:C20
mitoxantrone 10.0 um perturbation at 24 h in HEPG2 (Carcinogenome)
